SEPTIN4
Homo sapiens, CM4AI KOLF21J CRISPRi Gene Perturbation Atlas, Harmonizome

Up-regulated genes (242):
ADTRP, RUSF1, LOXL4, RTL5, ZNF705B, STAB1, EIF5B, NPHS2, GOLGA6B, DPH7, OR2AJ1, BAG6, LOC124902436, CLEC18B, SERPINB2, VEZT, ZC3H12D, RSKR, SLC35G3, DLK2, FKBP5, EMCN, MARS2, SLC10A6, IL40,
DNAI7, DNAJC22, ABCC9, KLRB1, MIOX, CPSF6, SCML4, NLRP8, COX8C, ITCH, MAL, SORL1, C1QL2, MED14, OR10A2, ITGA10, LY6S, NCOA2, IL22RA1, TP73, TAS2R46, ACADL, GJA1, GNG10, CDC42BPA,
GFI1, IL17B, BRCA2, ST6GALNAC2, SFXN3, WNT7B, ADAM18, PPME1, FAM163A, LY6G6C, MT1A, CEP295NL, ASB17, LOC128125816, MSX2, KCNF1, IL2RG, INKA2, ADRM1, PLA2G2E, LRCOL1, CALML4, NKX3-1, BARHL2, NINL,
PAX5, VCX, ROBO4, PAX2, LRRK2, FAM53A, MDGA1, LRRC66, FAM228B, GPBAR1, RRAD, GFI1B, SPATA31H1, CD28, DMP1, TMEM150B, PDE7B, NOX1, OR2T8, COX7A1, GHRL, OR10A6, HTRA4, CRH, PEX6,
NACA2, SLC18A1, CARNS1, CCDC136, OASL, METTL1, CCDC51, RAD51, ASPA, FOXC2, CIMAP1B, CCIN, OR2B6, COX20, SLC9A2, MYOZ2, CABLES2, MAP4K1, CCNB2, GCC2, MEIG1, STOML3, MAMDC4, CIMIP1, CLEC20A,
NPIPA9, FGF16, ERICH1, RHOJ, FBXL3, HSD17B13, EFHD2, RNF17, TBXA2R, PKDREJ, CASQ1, PTPN20, DNAAF1, CYP2W1, GREP1, CD34, ASB7, PODN, CYBB, TBX20, PGLYRP3, SLC25A41, DSG1, HUS1B, GOLGA8T,
HID1, CST1, NCAPG2, PNPLA1, DYNC2I2, EED, TRPM8, P2RX1, CST7, STAC, PRSS53, HNF1A, RUVBL2, RICTOR, MAGEA12, MGAM2, CLDN14, PIWIL3, NPIPA3, SF3A3, SHCBP1L, H2AC13, LST1, ACAA1, SPMIP10,
SEMA4C, DIPK1C, HEPACAM, ACSM1, CD38, RBL2, ADAM2, TSPAN1, NKPD1, DENND4C, B3GLCT, FZR1, SULF2, CTXN3, ATOH1, BAHCC1, MEGF11, MICU2, PTGS2, TMEM95, UBE2U, NHSL2, C6orf118, IMPG1, CETN3,
SPMIP5, GRIA2, PCDHGA9, LGI1, EPX, WNT16, MEF2B, PITX3, YIPF7, ERVV-1, CPA4, ANGPTL8, SIAH3, EEF1AKMT1, SIGLECL1, THEM5, PRICKLE3, GPR142, MOS, SIT1, PCDH8, GDF9, MGAT4D, CD68, CPN1,
SPRR2A, CRYBB2, NPAS4, LYPD5, OR13A1, ZC3H11B, SOSTDC1, SMIM35, TNFSF4, PABIR1, NEURL1, ARMCX5-GPRASP2, ACTL8, FCMR, TSLP, CFAP99, CELA3A
